# Deletion Lats Pancreatic Acinar GSE111640 1

Organism: Mus musculus
Source: Enrichr library RNAseq Automatic GEO Signatures Mouse
Set type: genes differentially expressed between conditions of a GEO RNA-seq study

Up-regulated or higher (250):
Tapbp, Clic1, Cxadr, Clu, Capn2, Lpgat1, Adamts9, Ppfibp1, Ugdh, Jak3, Tnfrsf21, Procr, Vps53, C4b, Eftud2, Apex1, Mia, Cldn3, Flna, Nherf1, Rab11fip5, Myo15b, Nelfe, Tm4sf4, Chtf8,
Tpm1, Zfp36l1, Nfasc, Krt18, Tnfrsf12a, Atp1b1, Nrp1, Arhgef2, Tnfrsf1a, Tnip1, Rhbdf2, Hmgn1, Psme1, Lgmn, Dmtn, Ptpn23, Raly, Eno1b, Rrm1, Fam234a, Ttc22, Npm1, Tmem123, Ehf, Pla1a,
Agps, Chmp2b, Itgb6, Nsmf, Cxcl12, Trp53inp1, Dync1i2, Oplah, Hsp90aa1, Tgif1, Ctnnd1, Egfr, Gpr39, Pdgfa, Sfi1, Plxnb2, Ifnar2, Actn4, Capn5, Notch2, Cdkn1a, Eps8l2, Pcdh1, Arpc5, Set,
Nub1, Hsp90ab1, Dnajc2, Srl, Myh10, Kifap3, Sugt1, Nin, Myadm, Tax1bp3, Ptgfrn, Arl6ip5, Prkcsh, Itgb4, Atp9a, Actn1, Vars1, Klf6, Lgals9, Prmt2ip, Bak1, Calm2, Gpr107, H4c17, Rel,
Wwtr1, Anp32b, Serpinb6a, Ahcyl, Stk17b, Abhd2, 2900026A02Rik, Mapk6, Tagln2, Enpp1, Jun, Myh9, Myrf, Krt8, Tnfrsf10b, Kdm1a, Arhgdia, Dnttip1, Ogfr, Ucp2, Slc26a9, Zdhhc8, Ehd4, Selenoi, Rassf1,
Dsc2, Rnf19a, Add1, Marcks, Prdx1, Tenm4, Mob1a, Elovl7, Lasp1, Cxcl16, Actg1, Sall4, Ddr1, Cftr, Reg3a, Cct4, Gm10709, Actb, Gm3375, Trp53, St14, Macroh2a1, Ankfy1, Dtx4, Tmem176b,
Cnn3, Sycp1, Shank2, Tnfaip1, Myl12b, Smo, Tpm4, Enc1, Haus6, Iqgap1, Nupr1, Dhcr24, Tmprss2, Sox4, Serpina10, Prmt1, Nectin2, Dbnl, Wdr1, Blmh, Cfl1, Gtpbp2, Ermard, Vill, Rhob,
Cemip2, Ano6, Nhsl3, Sat1, Zyx, Fmn1, Dctn4, Cda, Mapkapk2, Gsta3, Bcar1, Fosl2, Helz2, Tes, F11r, Nono, Col4a1, Psme2, Rras2, Hspa8, Mov10, Ift46, Anapc2, Krt80, Lmna,
Ethe1, Lhfpl2, Epcam, Hkdc1, Lamb3, Sdc1, Nudc, Il13ra1, Ywhah, Parp9, Fxr1, Glis2, Nes, Msh2, Mms22l, Itpripl2, Sulf2, Nup54, Kif3a, Kcnj15, Fermt1, Lpp, Carmil1, Nt5c, Coq8b,
Pop4, Nfkb2, Irf6, Gm2011, E2f3, Thbs1, Anpep, Ccdc120, Rhod, Unc93b1, Krt20, Ptprs, Emp1, Ifitm3, Kctd3, Neurl3, Dusp16, Gdf15, Ctnna1, Abcc3, Cdh1, Ammecr1l, Ablim1, Zfp408, Vwa5a

Down-regulated or lower (250):
Arfgef2 Man2a1 Txndc11 Srp9 Ndufb9 Gm4631 Zg16 Ptgr3 Gfi1 Slc25a15 Fhip2a Pde6a Tpd52l1 Edaradd Spop P2ry14 Rpl35rt Aldh1l2 Celsr2 Bmp7 Ehhadh Amd2 Bmp3 Clstn1 Rab27a
Bhlha15 Vwa8 Zfp652 Azgp1 Ggt1 Extl3 Polr3k Tuba4a Acss1 Lgals12 Uggt1 Jade1 Lrrn1 Arl8b Nab1 Slc24a3 Gm16867 Arl3 Snd1 Bckdk Fndc3a Fam174b Slc16a6 Stard10 Fat3
Sgpp1 Zcwpw1 Isoc2a Rbpjl Sox7 Tcf20 Lsm14b Jmjd8 B3galnt2 Tpt1 Xpot Golga1 Gnas Gnaz Crlf1 Kcnh1 Gatm Man2b1 Dtx1 Galnt6 Uqcrh Arfgef3 Ppara Mrps21 Stox2
Ppp1r3e Magt1 Mkx Amd1 Kdm1b Klhl21 Kif21a Atf6 Agtpbp1 Plcb4 Atp2c2 Slc25a42 Srsf6 Slc10a5 Gpr180 Spns2 Plxna2 Thrb Apip Fech Irak1 Stxbp6 Ces1d Bag4 Cox15
Unc5a Slc72a1 Gm10275 Tspyl4 Mast3 Cbfa2t3 Eno1 Hdlbp Sfxn2 Aldh4a1 Pkhd1l1 Cobll1 Prps2 Oxct1 Ints6l Zfp106 Dhrs7 Mcfd2 Gnptg Tmem184a Ociad2 Reps2 Pias2 Sostdc1 Slc60a1
Fam81a Tmtc1 Rasgrf1 Kctd14 Abhd14b Camk2b Tmem178b Amy2-ps1 Mmut Sdr9c7 Odc1 Spata2l Gpc1 A1cf Kif5c Ank Fem1a Gid4 Foxred2 Lcat Zfp871 Bhlhe41 Comt Gm20257 Taf13
Abat Slc38a5 Il22ra1 Kcnd3 Serp1 Cyfip2 Lyrm9 Aldh9a1 Sfxn1 Tbc1d30 Ero1b Ctrc Aldh18a1 Mccc1 Unc79 Aldh1a7 Amy1 Rnf185 RP24-267I21.3 Bcl2l2 Cldn10 Lats1 Zfp462 Smim14 Rab26
Cyria Dbt Tmem116 Aldh2 Prkca Dgkd Hamp2 Larp1b Gal Kcnc3 Mpv17l 5730455P16Rik Mtmr1 Tbc1d15 Acsl1 Ptprn2 Dgat2 Arl4a Reep5 Sugp1 Selenos Gigyf2 Zyg11a Camk1d Shank1
Maob Edem1 Ric1 Rev1 Dagla Phkg1 Entpd1 Hid1 Rps25-ps1 Dnajc3 Aplp1 Egf Tbc1d4 Plxnd1 Edem3 Fry Pcmtd1 Hexim1 Gatd3a Mctp2 Agbl1 Asns Asxl2 Saraf Prom2
Smarcc2 STRA13 Sord Zfp91 Ahcy Apba1 Akap19 St3gal3 Klf15 Entpd4 Adhfe1 Snx30 Sec11c Pik3r1 Plcb1 Tln2 Slc7a2 Arsg Nr3c2 St6galnac4 Lfng Npy1r Hs3st3b1 Prdx4 Pdia2

Study: GSE111640
